Organism: Homo sapiens
Source: Enrichr library LINCS L1000 Chem Pert
Set type: genes differentially expressed after treatment with a drug or compound
Resource: https://clue.io/

Up-regulated or higher (67):
AAK1 AKAP13 ARHGAP25 ASGR1 ATP11B BBLN BBS4 BSPRY C5 CASP6 CASP8 CCKBR CCL25 CDHR1 CENPC CENPN CLN5 CNTN1 COL19A1 DICER1 DTL DUSP26 DVL1 EFNB1 EML3
EPN2 ERLIN1 ESR1 FEZ2 FNBP1 GABRP GNL3LP1 GRID2 HAX1 HBB HSP90B1 IFNA2 JPT2 JUN MELK NR4A2 NREP NUSAP1 OTOF PDE4DIP PHC1 PHGDH POLG2 PRKAG2 PTMA
RITA1 RPA2 SPICE1 SSBP2 SYNGR3 TBC1D1 TPM1 TUBB6 UBE3B URI1 ZNF586 ZNF783 ZNF787 ZNF79 ZNHIT2 ZNHIT3 ZNHIT6

Down-regulated or lower (46):
ABCA6 ABR ADAR AP1M2 ARID5B ATP6V0E1 ATP9A BDH2 BEND5 CASP1 CCL5 CD47 CDK8 COG7 COPZ1 CRCT1 DKFZP434A062 DNM1L DOCK6 DR1 DRD1 DTX2 EBP EFCAB11 EHMT1
EPAS1 FEZ2 FNDC4 GAR1 GFAP IFNA14 IFT74 IL1A KYAT3 NIBAN1 NPR2 NR3C1 NR3C2 NR4A3 NUP188 PPP2R3C RAB27A SLC26A1 TMT1A UTP25 ZNF83

Gene set: CPC004 HEPG2 6H-geldanamycin-10.0
